Organism: Homo sapiens
Source: Harmonizome dataset Carcinogenome Chemical Perturbation Carcinogenicity Signatures
Set type: small molecule perturbation
Association: gene-small molecule perturbation associations by differential expression of gene following small molecule perturbation
Measurement: gene expression by L1000 assay

Increased expression (22):
- NOTCH1 (notch receptor 1)
- CCL2 (C-C motif chemokine ligand 2)
- CSK (C-terminal Src kinase)
- MAST2 (microtubule associated serine/threonine kinase 2)
- AXIN1 (axin 1)
- CASP2 (caspase 2)
- CCNF (cyclin F)
- CARMIL1 (capping protein regulator and myosin 1 linker 1)
- CHN1 (chimerin 1)
- DYRK3 (dual specificity tyrosine phosphorylation regulated kinase 3)
- HLA-DMA (major histocompatibility complex, class II, DM alpha)
- PRKCH (protein kinase C eta)
- GNAI1 (G protein subunit alpha i1)
- GPER1 (G protein-coupled estrogen receptor 1)
- MAP7 (microtubule associated protein 7)
- PNKP (polynucleotide kinase 3'-phosphatase)
- KDM5A (lysine demethylase 5A)
- PFKL (phosphofructokinase, liver type)
- PPARG (peroxisome proliferator activated receptor gamma)
- DNAJB2 (DnaJ heat shock protein family (Hsp40) member B2)
- LCN2 (lipocalin 2)
- STXBP2 (syntaxin binding protein 2)

Decreased expression (20):
OXA1L, CDKN1B, RNF167, PKIG, CCNB2, PPP2R5E, KDM3A, HERPUD1, LDHD, ST6GALNAC2, TARBP1, HMGCS1, SLC35F2, PCNA, CPSF4, HSPB1, EIF5, RFC2, SLC7A5, IARS2

Set: CRCGN010_HEPG2_24H:C10
1-phenyl-2-thiourea 5.08 um perturbation at 24 h in HEPG2 (Carcinogenome)
